3d TZM
Rattus norvegicus, Enrichr library TG GATES 2020

Set type: genes differentially expressed in rat or human cells and tissues after a compound
Resource: https://toxico.nibiohn.go.jp/english/

Genes (180):
Gstm4, Cavin3, Fcna, Cyp3a23-3a1, Slc17a3, Adamts1, Hao2, Bdh2, Aldh1a1, Slc28a2, Lpin1, Rtp3, Olr59, Xk, Dipk2a, Crat, LOC100909739, Akr7a3, Commd6, Tmem135, Lgsn, Spink1, Gsr, Cyp1a2, Prkcb,
Gstt3, Ccl5, Pcp4l1, Osgin1, Pdk4, Abcc3, ALDR5, Noct, Tsc22d1, Plpp3, Rchy1, Nox4, Pptc7, Foxa2, LOC102546992, Slco1a6, Pter, Ilf3, Stac3, Cela1, Gstm3, Sh3yl1, Hacl1, Thoc5, Cryl1,
Rasgef1b, Obp3, Cped1, Hspb1, Adprm, Slc13a4, Ca3, Ano7, Hpse, Crybg2, Cd53, Als2cl, Nfe2l2, Kxd1, Sult1c2a, Jun, Arl4a, Mgst2, Mgmt, Plk2, Omd, Plin2, Nfkbiz, Elovl6, Edem1,
Ip6k2, Chsy1, Hsd11b1, Nucb2, Adh4, Slc1a2, Sult2a2, Igg-2a, Fmo1, Tiparp, Ugt2b1, LOC501038, Jchain, Comtd1, Bcl2l11, Scrn1, Ms4a6a, Got1, Tnfsf13, Il6r, Nr0b2, Coro1a, Rnd3, Zfp207, Nrbp2,
Gulo, Mup4l1, Trio, Cdkl4, Trib3, Ebpl, Eif4ebp3, Cited2, Extl1, Hdhd2, LOC100909928, Zfp422, Sesn2, Ubash3a, Frzb, Rmdn2, Klf15, Abcc9, Gsta4, Asrgl1, Eci1, Pim3, Gde1, Fads2, Fgr,
Pald1, Bcl6, Ier5, RT1-Db1, Dusp6, Sc5d, Idnk, Mab21l3, Zeb2, Cdkn1a, Gne, Zscan5b, Mbp, Gsta3, Irf2bp2, Mvd, Atp8a1, Msra, Cxcl9, Slfn3, Usp2, Pfkl, Spring1, Foxo1, Sorl1,
Dmgdh, Tsc22d3, RT1-Da, Pmepa1, Cyfip2, Aldh1a7, Id3, Fabp7, Avpr1a, Ephx1, Ugt2a1, Pkdcc, Gnmt, Ifrd1, Camk2d, MUP8, Gstp1, Id2, Zfp354a, Nfkbia, Fgl2, Fabp2, Tat, Acacb, Chka,
Proser2, Akr1b7, Hycc2, Tob2, St6galnac4
